# CPD001 MCF7 6H-chloroxine-10.0

Organism: Homo sapiens
Source: Enrichr library LINCS L1000 Chem Pert
Set type: genes differentially expressed after treatment with a drug or compound
Resource: https://clue.io/

Up-regulated or higher (18):
ABCC6, ADH5, BABAM2, CAT, CCR9, CENPM, DTL, EDA, HNRNPH2, LMX1B, NUP93, PKP3, POLR1HASP, PTK2B, RAB27A, TCTA, TMCO1, ZZEF1

Down-regulated or lower (45):
ACAA2, ALOX5AP, ARSD, CALU, CLU, COPS7B, COPZ1, DHX9, EPS8, FAM50A, HMOX1, HUNK, HUS1, IDS, INO80B, ITGB3, KERA, KIAA0509, KIF22, KRT4, LHX1, MAPK13, NOX4, NPAS1, NPAS2,
NPBWR2, NR2F6, NRIP2, NRIP3, OR10J1, OSBPL7, P2RY2, PMP22, PTPRJ, RPA1, RTN3, SEC63, ST3GAL6, SYNRG, TAF6, TALDO1, TANC2, TBC1D1, TDRD3, WASHC3
